Gene set: ITGAM
Species: Homo sapiens
Database: Harmonizome dataset LINCS L1000 CMAP CRISPR Knockout Consensus Signatures
Description: integrin, alpha M (complement component 3 receptor 3 subunit). This gene encodes the integrin alpha M chain. Integrins are heterodimeric integral membrane proteins composed of an alpha chain and a beta chain. This I-domain containing alpha integrin combines with the beta 2 chain (ITGB2) to form a leukocyte-specific integrin referred to as macrophage receptor 1 ('Mac-1'), or inactivated-C3b (iC3b) receptor 3 ('CR3'). The alpha M beta 2 integrin is important in the adherence of neutrophils and monocytes to stimulated endothelium, and also in the phagocytosis of complement coated particles. Multiple transcript variants encoding different isoforms have been found for this gene. [provided by RefSeq, Mar 2009] (NCBI Entrez Gene Database, 3684)
Link: https://ncbi.nlm.nih.gov/gene/3684
Set type: gene perturbation
Association: gene-gene associations by differential expression of gene A following perturbation of gene B
Measurement: gene expression by L1000 assay

Increased expression (249):
SSBP2, ZBTB18, DEGS1, COL6A2, MMP1, FASN, PRPF4, NID1, RAPSN, LOXL1, SLC3A1, TMSB15A, COL6A1, CDKN2C, KANK2, PGAM1, MMP3, TBC1D16, KIF20A, HELLS, FADS1, PRKDC, LMNB2, LSM5, TMEM158,
GTSE1, FGFR1, CCNF, NMU, OLFM4, FOXM1, HMGB1, NETO2, GREM1, PRDX2, CHKB, SLC6A8, FSTL1, P4HB, SLC37A4, GSPT2, PRC1, GPSM2, ASPM, MCM5, ANPEP, FAM13A, CD320, GAS1, COL1A2,
KIF11, TUBB2B, KIF18B, NSD2, SUV39H1, PTGER3, SPON2, LY6E, PLIN2, PTP4A3, KIF14, NUSAP1, SMC1A, ANP32E, PRUNE2, AXL, DLGAP5, HOXC6, KCNN2, FBXO5, PCP4, CDC7, NDC80, BCHE, FEN1,
DEFA5, ACADVL, AGPAT5, BEX1, COL18A1, DPYSL3, GPAA1, INSIG1, PCCA, TOP2A, LDOC1, NEK2, RXRA, MYBL1, GINS1, ARG2, POLE2, DHFR, USP7, REG3A, REG1B, RRAGA, KIAA0232, FANCI, GBE1,
ACAD8, NTS, DACH1, SKP2, NCAPD3, NVL, HMGB2, TIMELESS, ESPL1, CBS, ADGRG2, LBR, GUSB, INTS1, HNRNPA3, LMNB1, CDC42EP3, MPP1, SLC29A1, PKM, TK1, KIF15, SLC5A6, HILPDA, CEBPA,
LIG1, G0S2, OIP5, ZFP36L1, CDC25B, STON1, IMPA2, KHK, CLEC11A, IPO9, ENO2, COL3A1, IDH2, SLCO4A1, INSR, PPP1R1A, ABCC4, TGFB1I1, ANGEL2, CENPE, PRRC2A, NANOG, CPSF1, PIMREG, SPC25,
ELOVL5, HADHA, SALL2, RPA1, MSN, SHOX2, PTBP1, LEF1, KIF4A, PTP4A2, JMJD6, CEP55, RTN2, E2F8, RPA3, CDC42BPB, DEFA6, LGR5, TPSAB1, DGKZ, CCNB2, MOK, AP2S1, PPA2, H2AZ1,
MCM2, AURKB, EDRF1, APMAP, OLFM1, SMARCA4, ECT2, TMX4, TRIM28, REG1A, MAD2L1, NUCKS1, TACC3, DDX46, HNRNPD, PLCB3, SCD, RFC5, RFC3, ITGAE, LIN28A, SNRPA, DDAH1, CDC20, PARPBP,
SERPINF1, NEIL3, DEK, ENPP2, XRCC6, MSANTD2, TYMS, CENPB, SLC2A4RG, MPPED2, IFT81, COMP, TBCD, HSD11B1, ALDH4A1, POLA1, ICMT, KIF23, DAZAP1, GPR161, THY1, L1TD1, HNRNPM, PAXIP1, ZNF22,
MCM3, JAG2, NHS, CENPF, REEP1, AKT1, ATG4B, DEPDC1, SYBU, FANCG, RGS5, GGA1, PSIP1, THAP9-AS1, FEM1B, AKR7A2, SLIT2, TSPAN4, MXRA8, MDC1, EIF3B, NCAPG, SEMA4C, PDZD8

Decreased expression (249):
TACSTD2, COG7, IFI27, S100P, SLPI, CXCL8, S100A8, LCN2, AKR1B10, TM4SF1, GPRC5A, MAP7, S100A9, KYNU, CDKN1A, ANXA3, CD59, MVP, ANXA1, KRT17, ATF3, CNTN1, CSTA, SGK1, ABLIM1,
H2BC5, FXYD3, PTHLH, TNFAIP3, HSPA1A, AKR1C2, TNFSF10, MAP1LC3B, OPTN, H2AC6, IL1RN, VAMP8, ISG15, TSPAN1, CRYAB, PERP, LTF, H2BC12, SLC6A14, MCL1, ISG20, CLTB, KLF4, TCIM, SAT1,
LY96, KRT23, KRT6B, KRT7, TCN1, KRT6A, S100A11, PTP4A1, ALOX5AP, RNF167, IKBKE, CLDN7, TRIM22, ELL2, POLDIP2, IFI44L, SERPINB5, NRCAM, IFI6, F2RL1, SPRR3, HOPX, PI3, SP100, KLF6,
RNASET2, LXN, SERPINA3, MYO1B, MAL, UBE2L6, KRT81, SMPDL3A, RGCC, TPD52L1, HMOX1, TFF1, IL32, DKK1, WIPI1, SLC2A10, PPP1R15A, NTRK2, CEACAM6, SERPINB2, BBOX1, JUNB, GABRP, NEDD9, LINC00623,
AKR1C1, MAGEA3, RPS4Y1, FAM107A, MSMB, CSRP3, DHRS9, CALB1, S100A14, FOXC1, SP110, IL6ST, FOSB, CADM1, NPIPB3, RIPK2, KLK10, GCNT3, IFIT1, RAB11FIP1, PARP12, SLC1A1, SP140L, IFI44, GALNT3,
ARHGEF3, SKAP2, UPK1B, CD55, PMAIP1, RGS10, AP1S1, YPEL5, TIPARP, MALL, CLDN10, CYBA, RBMS1, MT1X, MUC5B, CTSS, SCEL, ACTA2, JAG1, SAMD9, OAS2, NMRK1, ACP5, UBFD1, MARCKS,
TRIM29, PALLD, F3, CXCL13, IFNGR1, C1QA, STX7, SERPINB1, NEBL, VSIG4, PTPRK, TARBP1, MT2A, C1QB, MUC5AC, DHRS2, ADM, SPRR1B, MT1H, MIR22HG, LRRN3, DNAJC6, REEP5, TNNC1, AIM2,
GASK1B, CLEC2B, PIGP, KRT5, STAT1, SERPINA5, PYCARD, IFIT3, ETHE1, TENT5A, TMEM100, SLC7A11, CD48, DDX60, NEU1, LAMC2, ANXA2P2, SPOCK2, TPM4, CSTB, TSPAN31, OASL, HSPA6, ATP6V0E1, IRF9,
HTATIP2, SESN1, COBL, DAZAP2, PIEZO2, IRF6, VNN1, ITGB6, TGFBR2, PIP4K2C, ENTPD3, ECM1, ALDH1A1, CAMK2N1, RALA, THBD, TNFRSF12A, PEG10, GADD45A, EMP1, ESRP1, H2BC9, EFNA1, PRSS23, MT1HL1,
S100A10, COG5, IFI35, ZFP36, GLIPR1, HSPH1, NFATC3, OAS1, RELB, TMPRSS4, SPRR1A, ARL6IP5, SIK1, AHR, MT1E, NMD3, ANOS1, WFDC1, IFI16, MAFF, ATP5MJ, DAB2, TUFT1, SPRR2B
